Silenced gene: ENKD1
Species: Homo sapiens
Database: CM4AI KOLF21J CRISPRi Gene Perturbation Atlas, Harmonizome

Up-regulated genes (242):
ACE2, ACR, ACSM5, ACTRT1, ADAT1, ADAT3, ALDH8A1, ANKEF1, ANKRD61, ANXA10, ANXA6, APOA2, ASCL2, ASTL, AVPR1B, BATF, BCL2A1, BEAN1, BEX5, BHLHA9, C10orf105, C11orf24, C11orf91, C1QL2, C5orf58,
CARNS1, CCDC102B, CCDC116, CCL5, CD8A, CDH15, CEACAM6, CEP295NL, CERK, CFAP54, CFP, CHRNA1, CHRNA6, CLCF1, CLEC3A, CLEC4C, CNR2, COL13A1, COLEC10, COPE, CPAP, CST9, CTSE, CTSF, CTXND2,
CX3CR1, CXXC4, CYP4A11, DBX2, DDAH2, DDX39A, DEFB134, DES, DIRAS2, DNAAF1, DNAAF8, DNAH12, DNAH2, DNAJB7, DNASE1L2, DRC1, DUSP29, EGR3, EIF2S3B, EMG1, EPHA5, EPHB3, ETFDH, EZHIP, FAIM2,
FAM81B, FGF16, FOLR1, FOXE3, FPR3, FRZB, FSHR, GLOD5, GOLGA8K, GOLGA8T, GPBP1L1, GPR146, GPR21, GPR52, GPR55, GTF3C3, H2BW1, HAND2, HMG20B, HMX1, HNF1B, HOOK3, HP, HSF5, IGDCC3,
IL22RA1, IRF4, ITPKA, KCNJ9, KCNV1, KCTD1, KHDC3L, KIF13A, KLF15, KLHDC2, KLHL6, KLK15, KRT72, LCMT1, LEPROT, LHX2, LILRB5, LMOD3, LOC128125822, LRCOL1, LRRC10B, LURAP1L, LY96, MAGEA12, MAGEB17,
MAGED4B, MDFIC2, MEIG1, MOGAT1, MR1, MRC1, MRPS10, MSX2, MUC16, NEU4, NEUROD1, NHLRC1, NLRP6, NRAP, NUTM2F, OCSTAMP, OR2F2, OR2L2, OR51A7, OR52A5, OR9H1, OTUD6A, P2RY1, PADI1, PARP10,
PATE1, PAX7, PBOV1, PCDHB11, PDYN, PELI1, PEX13, PIWIL2, PKDREJ, PLCXD1, PLK1, PLOD1, PMIS2, PPY, PRDM13, PRDM16, PROC, PRODH2, PRSS57, PSORS1C1, PXYLP1, RASL10A, REELD1, RHOJ, RIMBP2,
RNF17, RS1, RSPH4A, RSPO3, RTN3, S100A1, S100A2, S100P, S1PR5, SAMD10, SCHIP1, SCML4, SF3B2, SH2D1B, SHISAL2B, SLA2, SLC12A3, SLC17A1, SLC35G5, SLC38A3, SLC45A2, SLC7A4, SMPD3, SNTB1, SOCS2,
SORBS1, SP100, SPATA22, SPATA25, SPDYE11, SPDYE9, SPPL2B, SRF, SRRM3, SSMEM1, STC1, STUB1, STXBP5, SULT2A1, SUPT20HL1, SYNE3, TAF1D, TAGLN, TAS1R2, TBC1D10C, TBX3, TFAP2A, TIPE2, TMED2, TMEM176A,
TMEM74, TMPRSS3, TRAM1, TRIM31, TRPV6, TTC16, TUBA3D, TYROBP, UPK3B, VAX2, VKORC1, VN1R1, WDR91, XBP1, ZIC4, ZNF621, ZNF648
